Organism: Homo sapiens
Source: CM4AI KOLF21J CRISPRi Gene Perturbation Atlas, Harmonizome

Up-regulated genes (219):
LHX8, ALDH2, GABRB2, APLF, SYNGR4, GAPDHS, GSTT2, SPMIP3, LIPJ, LRRC38, KRT80, CCDC15, OVOL3, PIGQ, CELF3, DDX4, INSRR, CTSS, CIMIP3, C5AR2, ABCB11, CDK2AP2, TTC39A, MAX, AQP6,
ZNF563, SMIM43, FCRLB, BNC1, BMP5, DMXL1, SNTN, CD33, GARIN1A, ALX3, GRIA3, NPAS4, CASTOR1, CNR2, THBS2, MORC1, TMEM151A, PTPN20, FER1L6, NDRG4, OTX1, WFDC10A, MS4A13, C1QTNF8, CLCN5,
MAP6, CSNK2A3, CXCL13, PRM2, TRIM60, OR13A1, CCNP, CYP3A4, LGALS4, NXF3, LHFPL4, DLK2, GATB, CCL3L3, YBEY, RNF227, SLC6A20, CEP295NL, PTH2, ALOX15, SEMA3A, SCRT2, DDN, GLUD2, CBX5,
GIP, PLPP4, IL22RA1, CFAP99, IDI2, ZSCAN10, NOB1, LEKR1, CLEC2A, MYADML2, CPT2, DRD2, SDR9C7, SVBP, ARAP3, LRRD1, AHNAK, MYL10, CBLN3, REV1, AQP2, SERINC3, CLCN1, OPRL1, TMEM132E,
GATA2, IL5RA, GAS2L3, PLVAP, H4C3, TRIML1, OSR2, CD28, CLDN34, LAMP5, TCF7L1, MR1, LYZ, ARHGAP1, SLC49A4, KLC3, BEAN1, LOC124901872, NKX3-1, CALHM5, TEX12, KAT5, LCP2, CDCP2, CSRP3,
WNT7A, CALHM3, GFRA1, CDRT15L2, VCX3A, SP6, ERFE, BTG4, HEPACAM, CCDC195, UGT1A1, HCRT, ITGAM, ACTR3C, DBN1, ANKRD55, RBBP8NL, COXFA4L2, GDF10, CCDC170, MYO7B, USP17L2, CCDC190, GH1, XPC,
DPEP2, B4GALNT1, CATSPERH, OR2AG2, URGCP, PDCD1LG2, TK2, GLYATL1B, FNDC8, TRPV5, IGSF8, SLX1B, GNG8, DDHD1, CIMIP2C, SLC35G6, STAB1, OCM, SPDEF, PDCD6IP, ICAM4, HNF1A, KISS1, FAM110A, HMGCS2,
PAX6, PKDREJ, PTPRH, TYROBP, HLA-DOA, PRRT4, AOC1, SRMS, FATE1, DNAH7, TECRL, FCGBP, IL1A, BHLHE40, GPD2, GADD45A, IRF4, ZNF831, TMEM184C, DGCR6, LRRC15, TMPRSS6, MAPKAP1, ODF2L, PPP2R5E,
ZNF608, FITM1, TDO2, RGS17, SPATA9, CST11, CSTL1, EPO, SERF1A, LY86, KLF1, SCARA5, OR14A2, GABPB1, P2RY2, ALDH8A1, AVPR1B, TSHR, OR10A2

Silenced gene: THAP3
